Set: BRD-K14671528
Species: Homo sapiens
Database: Harmonizome dataset LINCS L1000 CMAP Chemical Perturbation Consensus Signatures
Set type: small molecule perturbation
Association: gene-small molecule associations by differential expression of gene following small molecule perturbation
Measurement: gene expression by L1000 assay

Increased expression (308):
EFCAB14, STX4, CNTN5, FRK, RAPGEF3, ARHGAP45, EDC4, BABAM1, DHX38, MCM3, OR1E1, COASY, NOD1, EIF2B5, FAT1, SPTLC3, ECI1, RFXANK, PTK7, PLEKHS1, SPG7, PCCA, PRPF3, GTPBP10, HMGCL,
FAM66D, RARS1, EMILIN2, PEX2, SEC13, UNC5C, SLC6A2, E4F1, PYCR1, PXDN, RNPEP, ADAMTSL4, PLA2G12A, NASP, UBE2I, MMP12, EGLN3, KCNH6, DDX19A, IFT70A, FAM32A, NR2F6, OS9, LRP5L, RBM5,
OR7E24, ABCD4, GOLGA2, GALT, PMF1, FHOD1, RHOT2, THAP7, PCBD1, TBXAS1, ORAI3, POGLUT2, EOLA2-DT, PKM, CDK4, KRT18, NECAP2, HCFC1, HSP90AB1, PCDHGB6, PTPN13, UBA7, ANP32B, FAM50A, WNT5A,
XPO6, LYPLA2, SEMA3A, MMP1, LGALS13, SRSF4, DGKA, DAP, MXRA5, PCLO, NUDC, MME, CBX5, LAMB1, PSMC1, AIFM1, MAGEB3, XPC, VHL, P4HB, SNRPA, FGF20, ASPHD1, ACKR4, SEC14L1P1,
GRPR, GRIK2, CSNK2B, PRKG1, PMM2, DPEP1, ADAMTS20, PSMB8, CTCF, IK, OR7A17, CD320, CYP4B1, HDHD5, GRIA3, TOP3B, SRRM2, LARP4B, EPB41L2, AMMECR1, INHBB, HARS2, WWP2, ME1, CIAO3,
CETN1, ARRB2, SEMA3C, GUCY2C, TRIM38, ZNF205-AS1, SMIM2, PRSS21, ZNF613, FCAR, MYH4, CER1, TAS2R3, ZNF440, SLC25A1, CYLC1, RAF1, FXYD5, MARS1, YJU2B, BAIAP2L2, NPY2R, PPP1R3A, UTP14A, RBM28,
IFNA4, ZNF223, USP10, SUGP1, CHMP2A, CDH17, KLF8, CCR3, FGF23, CTAG2, TMCO1, CACNA1D, ENO1, RPLP0, SLC34A2, RRH, AP2M1, TRO, ASCC3, RFPL1, GPKOW, CD2BP2, ZBTB24, ECH1, CD36,
AMPD2, CIITA, EBNA1BP2, RAD23A, ADAMTS3, NFE2L3, NOX3, MMP16, RGSL1, MACROH2A1, ADAM8, KIF13A, ADGRL1, ITGB8, PFKFB3, ZNF80, ZNF204P, GPR19, SLC2A3, ERAP2, NBEAL2, PPIL2, ZNF415, LIMS3, CFAP298,
PLCB4, MMP27, TRIM14, NELFE, NEB, ARFGAP3, ACIN1, BCL2L13, DHX16, CTSC, PSMB10, PRSS16, PPEF2, RIC8A, OCM2, CBS, TMEM109, ZXDC, HSD17B4, CHD4, CRAT, ELAC1, COLEC12, DKC1, SSRP1,
ARMC9, CD81, CD209, SNTB2, OPRPN, TUBGCP2, CMA1, TLX1, PIH1D1, CHERP, PDGFRL, DPP4, CDK20, PAN2, LCOR, COPS6, GALNT2, GOLGA6A, FKBP9, RNH1, VPS4A, LOXL2, PA2G4, CYP39A1, USH1C,
TRAF3IP2, ANKRD6, RGP1, PLAAT1, SSR2, GLG1, PCDHA2, ACOXL, PRCC, PSG2, PIWIL1, BLMH, PDCD5, KIRREL1, TRAM2, ERVMER34-1, ZNF682, PSMC3, OXTR, CDY1, ZNF266, CLUL1, AIPL1, GNG12, LINC00588,
ADAM3A, TNFRSF4, BRD7, SNX13, RPL10, TCF25, MTR, KRTAP2-4, SCUBE3, MSTN, FMO1, FKBP15, ISYNA1, LUC7L, FOXL2, GTF2H4, ENGASE, WT1-AS, TUB, HSP90B2P, NFS1, GAGE1, CLK2, MAGEA10, IFNA6,
FUS, EXT2, ICMT, STAB1, DDX17, TUT1, CUL7, KHDRBS1

Decreased expression (252):
FEZ1, TIMM22, NINJ2, ECE2, LOC283683, APOC2, BEST1, TLK2, F3, KCNMB1, GPR135, AP1S2, QTMAN, CRYGD, LMOD1, ZBTB35, LYPD3, TUBD1, MTERF3, IL18, PRKACB, KANSL1L, TBC1D9, COLGALT2, MEF2A,
CTNND2, CD82, STK38L, ORM1, C11orf21, ATP2B3, CCP110, GID4, KIAA1549L, DIXDC1, PIP4K2A, TMEM35A, KLK14, RDH14, PENK, PTGDS, CNN1, SERPINF1, WFDC1, ITIH2, S100P, PLA2G10, SACK1E, MS4A1, RPIA,
MAST1, NOX5, RETN, FOXL1, CHKA, SATB2, WAC, FZD8, CRYBB3, SCN1B, SMAD7, PPP1R12B, MYH11, CRYAA, DMTN, FEM1B, AAK1, SERPINA7, SAA4, MAFK, FXYD6, HOXB13, PGC, AIF1, CES1,
APOE, SBNO1, ARMC8, PGM5, CHST8, FKBP1B, NYX, PIP5K1B, PITPNC1, RHOB, SCNN1D, PAK3, GAP43, ARG1, ALX3, SEPTIN4, EIF1B, NKX3-1, MBNL2, CRCT1, LAT2, MRPL52, SH3GL2, USP19, RPL26,
NXPE3, GRIK5, H2BC13, CTSE, CNNM2, C5, SAT1, SPOCK1, GSN, AGT, CD74, DES, TZMP1, SYNGR1, TAGLN, RNF123, ATP1A2, CPE, GFI1B, FAM110D, TBC1D1, KCMF1, PAH, CADM3, SOWAHC,
ZBTB38, SERPINA3, SOX2, AVP, RAB6B, GPM6B, FNDC8, KPNA4, SSX2IP, PRELID3A, SLC66A2, XK, AGPAT5, ACSS3, PSPC1, OSMR, SPCS1, RPH3A, EFR3A, GRIN1, HTRA1, CNP, C1orf54, NRXN1, ANKRD12,
CGB3, SHISAL1, RPL7A, SYNM, PKP1, SLC6A14, PSCA, UCN, OGG1, NT5M, PRKCG, TRIM62, CRABP1, RABIF, GAPVD1, ZBTB16, NR0B2, RNMT, SLC25A32, SERPINA4, LPIN2, DHRS7, SHROOM2, DNAH3, CENPA,
NDRG4, PPP2R2D, GRAMD4, SERGEF, ADCY8, SOD3, GCGR, EPAS1, GJD2, TBX4, KCNK12, COQ2, ICAM4, PHYHIP, TSC22D2, ABHD3, FRZB, DAAM1, FNDC4, CPAP, BLM, ABHD5, KLK12, ZNF536, MINDY2,
CAPN9, APBA2, DCAF10, ZNF556, CCL20, SERTAD2, MARCHF2, CST3, PLD1, GM2A, PALLD, ZNF365, CHI3L1, MYL1, FGF21, DNAJC6, ISG20, NDC80, PTCH2, PHLPP1, RGN, UBXN2B, IVL, MYL12B, DNAJC4,
ZNF271P, PEX5, CLDN18, EPHA3, RPL36, SLC1A3, TAC3, APOM, ASAH1, ACKR1, HNMT, TMEM151B, RPS14P3, PDZD8, SLC4A1, KIF17, ELL2, CWH43, ARHGAP44, CDC37L1, RNASEH2B, PIEZO2, RNF38, BANK1, ARL8B,
WDR43, TPPP
